# Genes Changed In Microglia Vs Monocytes PMID28671693

Organism: Homo sapiens
Source: Enrichr library HDSigDB Human 2021
Set type: gene signatures collected for Huntington's disease research
Resource: https://www.hdinhd.org/

Genes (1222):
A2M, AARS1, AASS, ABCA1, ABCB4, ABCC4, ABHD17C, ABLIM1, ABLIM2, ABRACL, ACAP1, ACKR2, ACP5, ACSL3, ACSM5, ACTL10, ACTN1, ACVR2B, ACY3, ADA, ADAM19, ADAM28, ADAM8, ADAMTS10, ADAMTS13,
ADCY6, ADD3, ADGRE1, ADGRE2, ADGRE5, ADGRF3, ADGRG1, ADGRG3, ADGRG5, ADORA2A, ADSS1, AFF3, AGAP1, AGBL3, AGFG2, AGTPBP1, AHNAK, AHR, AKAP12, AKAP5, AKIP1, AKIRIN2, ALDH1L2, ALDH7A1, ALPK3,
ALYREF, AMACR, AMOT, ANGPTL6, ANKRD24, ANKRD28, ANKRD34A, ANKS3, ANO7, ANPEP, ANTXR2, ANXA1, ANXA2, ANXA2P2, ANXA6, ANXA9, AP1S2, APBA1, APOC1, APOC2, APOE, AREG, ARF6, ARHGAP10, ARHGAP20,
ARHGAP22, ARHGAP24, ARHGEF37, ARL10, ARL4A, ARL4C, ARL5B, ARL8A, ARMC9, ARMCX2, ARMCX5-GPRASP2, ARRDC4, ARRDC5, ASGR1, ASGR2, ASNS, ASPNAT, ASRGL1, ASTN2, ATF3, ATP2B1, ATP5MG, ATP5MGL, ATP5MJ, ATP6V1F,
ATP7B, ATP9A, AVPI1, AXL, AZIN2, B4GALT5, B4GAT1, BACH2, BASP1, BCL2A1, BCL3, BCL7A, BCO2, BDH1, BHLHE40, BHLHE41, BIN1, BIRC3, BLNK, BLOC1S2, BMP2K, BMPR1A, BNC2, BNIPL, BRICD5,
BST1, BTBD8, BTG1, BUB1B-PAK6, BZW1, C1QA, C1QB, C1QC, C1QTNF6, C3, C5AR1, CA2, CABYR, CACNA1A, CACNA1D, CACNA1G, CACNB4, CAD, CAND2, CAPN2, CAPNS2, CAPS2, CARD11, CARHSP1, CATSPER2,
CC2D2B, CCDC136, CCDC180, CCDC40, CCDC69, CCDC88C, CCL18, CCL20, CCL3, CCL3L1, CCL3L3, CCND1, CCR2, CCRL2, CCSER1, CD101, CD1D, CD22, CD244, CD247, CD276, CD300E, CD300LB, CD36, CD44,
CD55, CD79B, CD81, CD83, CD93, CDC42EP2, CDC42EP3, CDC42EP4, CDC42SE2, CDCA3, CDCA4, CDH26, CDIN1, CDK14, CDK18, CDKN1A, CDKN1C, CDKN2D, CDPF1, CDYL2, CEACAM21, CEBPB, CECR2, CELSR2, CEP170B,
CEP41, CES1, CES1P1, CETN3, CFB, CFD, CFP, CHCHD6, CHMP1B, CHST7, CIT, CKAP4, CLDN7, CLEC10A, CLEC12A, CLEC4A, CLEC4E, CLIC1, CLIC4, CLIP4, CLU, CMKLR1, CNN2, CNRIP1, CNTNAP1,
COL18A1, COL8A2, CPD, CPNE8, CPT1A, CR1, CR1L, CRACDL, CREB5, CREM, CRISPLD2, CRPPA, CRTC3, CRYBB1, CRYBG1, CSF1, CSF1R, CSGALNACT1, CSGALNACT2, CSRNP1, CSTA, CTNNAL1, CTNNB1, CTSF, CTSS,
CTSW, CTTN, CTTNBP2, CTTNBP2NL, CX3CR1, CXCR4, CXXC5, CYB5D1, CYB5R5, CYFIP1, CYFIP2, CYRIA, CYTIP, CYTL1, DAB2IP, DACT1, DACT3, DAPK1, DAPK2, DAZAP2, DCBLD2, DCST2, DCUN1D3, DDR1, DDX21,
DENND2B, DEPDC7, DEPTOR, DIP2A, DIP2C, DIPK1A, DISP1, DLEC1, DLG2, DNAH17, DNAJB5, DNMBP, DNTTIP2, DOC2A, DOCK3, DOCK4, DOCK6, DOK2, DRC4, DSEL, DTNA, DTNB, DTX3, DTX4, DUSP2,
DUSP4, DUSP5, DUSP6, DYSF, DZIP1L, EAF1, ECE1, ECHDC2, EDN1, EFEMP2, EGR2, EHD1, EIF2AK3, EIF4E, EIF4E3, EIF5A, EIF5AL1, ELF4, ELOB, EMID1, EMILIN1, EMILIN2, EMP3, ENPP1, EPAS1,
EPB41L2, EPB41L5, EPHB3, EPPK1, ETF1, ETV3, ETV3L, ETV5, EZR, FAM107B, FAM117A, FAM13A, FAM50B, FAN1, FARP1, FBXO33, FCGBP, FCGR1A, FCGR1BP, FCN1, FCN2, FEM1C, FFAR2, FFAR4, FGFRL1,
FGR, FHAD1, FHIT, FLNA, FLNB, FLT1, FMNL2, FMNL3, FOLR2, FOLR3, FOSB, FOSL1, FOSL2, FOXP2, FRMD4A, FRY, FSBP, FSCN1, FURIN, FXYD6, FXYD6P3, FYN, FZD8, G0S2, GABARAPL1,
GABARAPL3, GABBR1, GAL3ST4, GALNT3, GAMT, GAREM1, GAREM2, GARNL3, GAS2L3, GAS6, GAS7, GASK1A, GATM, GBP1, GBP2, GBP3, GCH1, GDF9, GDPD3, GEM, GFAP, GFOD1, GGT7, GHRL, GIMAP5,
GIMAP6, GIMAP8, GIPC3, GIPR, GK5, GLDN, GLIPR2, GLT1D1, GLTP, GLUD1, GLUD2, GMPR, GNA13, GNB5, GNG7, GOLM1, GPAT3, GPBAR1, GPC2, GPCPD1, GPR135, GPR137C, GPR146, GPR157, GPR183,
GPR34, GPR35, GPR84, GPR85, GPRASP1, GPRASP2, GRB10, GRIN2D, GSTM2, GSTM3, GSTM4, GSTO1, H2BC18, H3C13, H3C14, H3C15, HAL, HAMP, HBE1, HBEGF, HCAR2, HCAR3, HCN3, HECTD2, HECW2,
HEMK2, HES1, HIC1, HIF1A, HIP1, HIVEP1, HK3, HLA-DQB1, HLA-DQB2, HMGB3, HPGDS, HS3ST3B1, HS3ST4, HSD17B3, HSH2D, HSPA1A, HSPA1B, HSPB1, HTRA1, ICAM4, ID3, IER3, IFFO2, IFI30, IFITM1,
IFITM3, IGF1, IGFBP7, IGSF10, IL15, IL1B, IL1R2, IL1RN, IL2RG, IL3RA, INHBA, INKA1, INPP1, INSIG1, INTU, IPCEF1, IQGAP1, IQGAP2, IQSEC1, IRF4, ISG20, ITGA2B, ITGA4, ITGA5, ITGA9,
ITGAD, ITGB1, ITGB5, ITGB8, ITPRIP, ITPRIPL1, IVD, IVNS1ABP, JAG2, JAKMIP3, JAML, JARID2, JMJD1C, JMY, JOSD1, JUND, KANK1, KAT2A, KATNAL2, KBTBD11, KBTBD8, KCNA6, KCNAB2, KCNE1, KCNJ5,
KCNK13, KCNMA1, KCNN4, KCTD15, KCTD20, KDM6B, KHDRBS3, KIAA1958, KIF17, KIF18A, KIF26B, KIF3C, KLF10, KLF11, KLF13, KLF4, KLF5, KLRD1, KYNU, L3MBTL4, LACC1, LANCL2, LARGE1, LATS2, LCP1,
LDHD, LDLRAD3, LEAP2, LFNG, LGALS1, LGALS3, LGALS9, LGALS9B, LGALS9C, LIF, LIMS1, LIPC, LIPG, LITAF, LMNA, LMNB1, LMO7, LMTK2, LMTK3, LONRF1, LONRF3, LPAR5, LPIN3, LRFN3, LRP11,
LRP4, LRP6, LRRC20, LRRC69, LRRK1, LSP1, LTA4H, LTBP2, LTBP3, LTC4S, LY6E, LYPD3, LYZ, M1AP, MACROD2, MAF, MAFF, MAFK, MAGI1, MAGI3, MALT1, MAN1C1, MANEAL, MAP1LC3B, MAP1LC3B2,
MAP2K3, MAP3K20, MAP3K8, MAP3K9, MAPK10, MAPK6, MAPKAPK2, MARCKSL1, MARCO, MBOAT1, MBOAT2, MCL1, MCTP1, MCUB, MEFV, MEGF8, MELTF, MEP1A, MERTK, MEST, METRNL, METTL27, MFAP3L, MFSD2B, MFSD6,
MGAM, MGAT4A, MICOS10-NBL1, MICU3, MIR1291, MIR155HG, MIR221, MIR22HG, MIR23A, MIR29A, MIR4435-2HG, MLLT3, MLXIPL, MMACHC, MMP14, MMP2, MMP25, MMP9, MN1, MOAP1, MOCOS, MORC4, MPEG1, MPI, MPZL3,
MRC1, MRC2, MRM1, MRNIP, MRO, MRTFB, MST1, MST1L, MSTO1, MT-ND2, MT-ND4L, MT-ND6, MTA3, MTCL1, MTUS1, MXD1, MXI1, MYADM, MYCBPAP, MYH3, MYH7B, MYLK, MYO1G, MYO6, MYO7A,
MYOM2, MYORG, NAA40, NAALADL2, NABP1, NAMPT, NBEA, NBL1, NCF2, NDEL1, NDRG1, NDRG2, NEB, NECTIN3, NEDD9, NEIL1, NEIL2, NEK10, NEO1, NEURL1, NEXN, NFATC2, NFIL3, NFKB1, NFKBIA,
NFKBIB, NHS, NHSL1, NIBAN2, NIBAN3, NLGN2, NLRP12, NLRP3, NOCT, NOD2, NOXA1, NPTXR, NR1D1, NR3C2, NR4A1, NR4A2, NR4A3, NRARP, NRAS, NRIP3, NRP2, NSUN5, NSUN5P2, NUDT12, NUDT6,
NUP62CL, NXN, NXT1, NYNRIN, OAF, OASL, OBSL1, OLFML2B, OLFML3, OPTN, OSBPL6, OSGEPL1, OSGIN2, OSM, OXSR1, P2RX1, P2RY1, P2RY12, P3H2, P3H4, PABPC1, PABPC3, PADI2, PAK6, PALD1,
PAM, PAOX, PAPSS2, PAQR8, PARD3B, PCDH12, PCDHGA10, PCDHGA11, PCDHGA6, PCDHGA7, PCDHGA9, PCDHGB2, PCDHGB4, PCDHGB5, PCDHGB6, PCDHGB7, PCDHGB8P, PCDHGC4, PCDHGC5, PCED1B, PCNX2, PCSK6, PDCD1LG2, PDE2A, PDE4B,
PDE4D, PDGFB, PDLIM7, PDP1, PDPN, PELI2, PEX11G, PFDN5, PGAM1, PGAM4, PGBD1, PGBD2, PGM5, PHACTR1, PHLDA1, PHLDA2, PHLDB1, PID1, PIK3C2B, PIM3, PLAG1, PLAUR, PLBD1, PLCB1, PLCG1,
PLEK, PLEKHA7, PLEKHB1, PLEKHG5, PLIN2, PLP2, PLPP7, PLTP, PLVAP, PLXDC1, PLXNA1, PLXNA3, PLXNC1, PMAIP1, PMP22, PMS1, PNP, PNPLA7, PNPLA8, POFUT3, POLA2, POLR1F, PPFIA3, PPIF, PPIP5K1,
PPP1CB, PPP1R16B, PPP1R3G, PRAG1, PRELID3A, PRKAR2B, PRKN, PRMT9, PRNP, PROCA1, PROCR, PROM2, PRPF40B, PSD, PSRC1, PTCH1, PTGR1, PTGS2, PTP4A2, PTPN22, PTPRO, PTPRS, PURB, PWWP3A, QPCT,
QPRT, RAB11FIP1, RAB11FIP4, RAB20, RAB37, RAB3IL1, RAB7B, RAB8B, RABGEF1, RAD52, RAD54B, RALA, RANBP2, RAP2B, RAPGEF3, RAPGEF4, RARA, RARG, RASAL2, RASGEF1B, RASGEF1C, RASGRF1, RASL10A, RASL11B, RASSF5,
RASSF8, RBBP8, RBFOX2, RBKS, RECK, RFLNB, RFX2, RGCC, RGL3, RGMB, RGS16, RGS2, RHBDF2, RHOU, RILPL2, RIN1, RIOK3, RIPK2, RIPOR2, RIT1, RNF11, RNF139, RNF157, RNY1, ROBO3,
RORA, RPGRIP1L, RPL39L, RPS6KL1, RRAGD, RRP12, RTKN, RTN1, RTTN, RUMY1, RUMY2, RUMY3, RUMY4, RUNX3, RYBP, RYR1, S100A4, S100A6, S100A8, S100A9, S1PR4, SAR1A, SARDH, SASH1, SBDS,
SCIN, SCN1B, SCN8A, SDC2, SDE2, SEC16B, SECTM1, SEL1L3, SELENOK, SELL, SEMA3C, SEMA4A, SEMA4F, SEMA6B, SEMA6C, SEPTIN9, SERPINB8, SERPINH1, SERTAD1, SFT2D3, SFXN2, SGCB, SGK2, SH3BGRL3, SH3BP4,
SH3BP5, SH3RF3, SHB, SHE, SHMT1, SIGLEC10, SIGLEC11, SIGLEC14, SIGLEC16, SIGLEC5, SIK1, SIRAL1, SLC12A5, SLC15A2, SLC16A6, SLC1A3, SLC22A15, SLC22A23, SLC22A4, SLC24A4, SLC25A23, SLC25A4, SLC27A5, SLC29A3, SLC2A14,
SLC2A3, SLC2A5, SLC2A6, SLC31A2, SLC35E4, SLC37A4, SLC38A1, SLC39A8, SLC45A3, SLC46A1, SLC7A8, SLC9B2, SLCO2B1, SLCO3A1, SMARCA1, SMIM3, SMO, SMPD3, SMYD4, SNAI1, SNED1, SNN, SNORD33, SNRK, SNTB1,
SNX22, SOCS2, SOCS3, SOD2, SOWAHD, SPAG16, SPAG5, SPARC, SPDYA, SPHK1, SPIRE2, SPNS2, SPOCK2, SPON2, SPP1, SPRED1, SPTLC3, SRGAP1, SRGAP2, SRGAP3, SRGN, SRXN1, SSPOP, ST6GAL1, ST6GALNAC3,
STAMBPL1, STARD8, STARD9, STEAP3, STK17B, STK26, STK39, STOML1, STPG1, STX11, STX1A, SULF2, SULT1A1, SULT1A2, SULT1A3, SULT1A4, SUSD3, SVIL, SYAP1, SYF2, SYN2, SYNE3, SYNJ2, SYT17, SYT6,
SYTL1, TAF13, TAGLN2, TAL1, TAMALIN, TANC1, TAS2R4, TBC1D16, TBC1D2, TBC1D4, TBC1D8B, TCAF1, TCN2, TDRD9, TDRKH, TENM4, TENT5C, TFCP2L1, TGFBI, TGIF1, THAP2, THBD, THBS1, THNSL1, THRA,
TIMP1, TIPARP, TJP1, TJP2, TKT, TLE1, TLN2, TLR3, TLR7, TMEM106A, TMEM117, TMEM119, TMEM132A, TMEM156, TMEM169, TMEM217, TMEM217B, TMEM232, TMEM25, TMEM38A, TMIGD3, TMOD1, TMTC2, TMX4, TNFAIP3,
TNFRSF11A, TNFRSF12A, TNFRSF21, TNFRSF25, TNFRSF9, TNFSF14, TNFSF15, TNFSF4, TNNI2, TNS1, TNS2, TOP1MT, TP53INP2, TPM4, TPPP3, TRAF3IP2, TREM1, TREM2, TREML2, TRIB2, TRIM32, TRIM36, TRIM58, TRIM66, TRMT13,
TRMT6, TRO, TRPC1, TRPM2, TSPAN15, TSPAN4, TTC19, TTC23, TTC28, TTC34, TUBA4A, TUBG2, TUSC1, TVP23A, TXNRD3, UBAP1, UBE2D1, UNC5B, UNC79, UPP1, UQCRH, UQCRHL, URB1, USP51, VAMP5,
VCAN, VDR, VEGFA, VIM, VNN1, VPS37B, VSIG4, WARS1, WBP2NL, WFS1, WHRN, WNT2B, WNT5A, WNT5B, XYLB, YPEL5, YY2, ZAP70, ZBTB12, ZBTB21, ZBTB43, ZC3H12A, ZDHHC18, ZDHHC19, ZDHHC20,
ZFHX2, ZFP28, ZFP3, ZFP37, ZFP41, ZFYVE9, ZKSCAN3, ZKSCAN4, ZKSCAN7, ZNF112, ZNF117, ZNF136, ZNF160, ZNF221, ZNF248, ZNF267, ZNF280B, ZNF284, ZNF287, ZNF333, ZNF347, ZNF354C, ZNF385C, ZNF471, ZNF483,
ZNF490, ZNF507, ZNF595, ZNF665, ZNF670, ZNF691, ZNF696, ZNF697, ZNF708, ZNF716, ZNF718, ZNF726, ZNF728, ZNF732, ZNF771, ZNF780A, ZNF780B, ZNF846, ZNF852, ZNF90, ZSCAN20, ZSCAN30

Study: PMID:28671693
